Organism: Homo sapiens
Source: Harmonizome dataset NIBR DRUG-seq U2OS MoA Box Gene Expression Profiles
Set type: drug perturbation
Association: gene-drug perturbation associations by differential expression of gene following drug perturbation
Measurement: gene expression by RNA-seq

Increased expression (8):
PPDPF, FOXE3, RHOG, TGFB1I1, CTSD, CLPP, MUC5AC, PMEPA1

Decreased expression (22):
COMMD3, CD9, TPMT, MNAT1, S100A10, PNPLA4, MAD2L1BP, MGST3, MYO5B, ZXDB, FEZ2, DYRK3, ACYP1, VIM, SYT17, TIMM23, TCP1, CHCHD1, NIF3L1, RPS24, TUBA1B, ATP6AP1

Set: AD-51-BB90_1uM
Dose=1uM, Sulfisoxazole, Endothelin Receptor Antagonists targeting EDNRA (Novartis, 5344)
Link: https://pubchem.ncbi.nlm.nih.gov/compound/5344
